Organism: Homo sapiens
Source: Enrichr library LINCS L1000 Chem Pert
Set type: genes differentially expressed after treatment with a drug or compound
Resource: https://clue.io/

Up-regulated or higher (33):
- GNA15 (G protein subunit alpha 15)
- AAK1 (AP2 associated kinase 1)
- RAB11FIP2 (RAB11 family interacting protein 2)
- NPEPL1 (aminopeptidase like 1)
- HNRNPH2 (heterogeneous nuclear ribonucleoprotein H2)
- ENDOU (endonuclease, poly(U) specific)
- ASPH (aspartate beta-hydroxylase)
- C5 (complement C5)
- IGF2R (insulin like growth factor 2 receptor)
- NR3C2 (nuclear receptor subfamily 3 group C member 2)
- CAPG (capping actin protein, gelsolin like)
- ZNF10 (zinc finger protein 10)
- PROM1 (prominin 1)
- BRCA1 (BRCA1 DNA repair associated)
- KDM3A (lysine demethylase 3A)
- INE1 (inactivation escape 1)
- DNAH3 (dynein axonemal heavy chain 3)
- MNAT1 (MNAT1 component of CDK activating kinase)
- ATP6V0C (ATPase H+ transporting V0 subunit c)
- DMAC2 (distal membrane arm assembly component 2)
- HEMK1 (HemK methyltransferase 1, mitochondrial release factors N(5)-glutamine)
- REEP4 (receptor accessory protein 4)
- MICALL1 (MICAL like 1)
- DCAF11 (DDB1 and CUL4 associated factor 11)
- EID1 (EP300 interacting inhibitor of differentiation 1)
- ANAPC5 (anaphase promoting complex subunit 5)
- COPZ2 (coat protein complex I subunit zeta 2)
- FOXF1 (forkhead box F1)
- NPBWR2 (neuropeptides B and W receptor 2)
- DNTTIP2 (deoxynucleotidyltransferase terminal interacting protein 2)
- HMGCS1 (3-hydroxy-3-methylglutaryl-CoA synthase 1)
- ATP5F1D (ATP synthase F1 subunit delta)
- IL17RC (interleukin 17 receptor C)

Down-regulated or lower (33):
- ADAT1 (adenosine deaminase tRNA specific 1)
- ANK2 (ankyrin 2)
- BCAT2 (branched chain amino acid transaminase 2)
- BLNK (B cell linker)
- BLOC1S1 (biogenesis of lysosomal organelles complex 1 subunit 1)
- BTBD7 (BTB domain containing 7)
- CACYBP (calcyclin binding protein)
- CD68 (CD68 molecule)
- CDKN1A (cyclin dependent kinase inhibitor 1A)
- CDKN2A (cyclin dependent kinase inhibitor 2A)
- CEBPE (CCAAT enhancer binding protein epsilon)
- CEP85 (centrosomal protein 85)
- CRB1 (crumbs cell polarity complex component 1)
- CTNNA1 (catenin alpha 1)
- DNMT1 (DNA methyltransferase 1)
- FBXO7 (F-box protein 7)
- FPGS (folylpolyglutamate synthase)
- H2BC21 (H2B clustered histone 21)
- HESX1 (HESX homeobox 1)
- HHEX (hematopoietically expressed homeobox)
- KCNK5 (potassium two pore domain channel subfamily K member 5)
- LDB3 (LIM domain binding 3)
- MOK (MOK protein kinase)
- NMT1 (N-myristoyltransferase 1)
- PARP2 (poly(ADP-ribose) polymerase 2)
- PPP2R5D (protein phosphatase 2 regulatory subunit B'delta)
- RRP1B (ribosomal RNA processing 1B)
- TMEM94 (transmembrane protein 94)
- WDR83OS (WD repeat domain 83 opposite strand)
- ZNF821 (zinc finger protein 821)
- ZNF83 (zinc finger protein 83)
- ZNF862 (zinc finger protein 862)
- ZNF91 (zinc finger protein 91)

Gene set: CPC019 HCC515 6H-BRD-K82092559-10.0
